Gene set: LJP006 HS578T 3H-NVP-TAE684-3.33
Species: Homo sapiens
Database: Enrichr library LINCS L1000 Chem Pert
Set type: genes differentially expressed after treatment with a drug or compound
Resource: https://clue.io/

Up-regulated or higher (20):
PIK3R1 DNAJB2 BST2 MLLT11 IGFBP6 ARMCX3 MTSS1 PSD3 DDIT4 AKR1C3 REEP1 HOXA5 GPER1 UCP2 RGS2 MATN2 PECR SULT1A1 AKR1C2 SOX4

Down-regulated or lower (54):
CCL5, LMCD1, CCN1, ENC1, CRIM1, CDH11, LGR5, MAFF, DKK1, AUTS2, EFHD1, PDGFRA, TLR4, GADD45A, MAP2K3, MYC, MYOF, PMAIP1, TFF3, MTCL1, NAV3, EREG, AREG, IER3, KRT18,
NEDD9, ENPP2, PTGER4, ARHGAP29, PTX3, AMOTL2, GADD45B, EGR3, FOSL1, NNMT, NTS, PRKCH, IGFBP7, DLK1, CRYBG1, THBS1, DUSP6, WEE1, FJX1, CXCL10, JUN, INAVA, PHLDA2, CD24, EDN1,
CCN2, EPHA2, NT5E, TAGLN
